Organism: Homo sapiens
Source: Enrichr library LINCS L1000 Chem Pert
Set type: genes differentially expressed after treatment with a drug or compound
Resource: https://clue.io/

Up-regulated or higher (20):
- AK1 (adenylate kinase 1)
- ALDH5A1 (aldehyde dehydrogenase 5 family member A1)
- APOBEC3B (apolipoprotein B mRNA editing enzyme catalytic subunit 3B)
- CHGB (chromogranin B)
- CLDN10 (claudin 10)
- CXCL8 (C-X-C motif chemokine ligand 8)
- DNAJC12 (DnaJ heat shock protein family (Hsp40) member C12)
- EIF5A (eukaryotic translation initiation factor 5A)
- FKBP1A (FKBP prolyl isomerase 1A)
- HBB (hemoglobin subunit beta)
- HDGFL3 (HDGF like 3)
- INPP4B (inositol polyphosphate-4-phosphatase type II B)
- LAPTM4B (lysosomal protein transmembrane 4 beta)
- LTA4H (leukotriene A4 hydrolase)
- LYRM1 (LYR motif containing 1)
- NMU (neuromedin U)
- RBP1 (retinol binding protein 1)
- RPL39L (ribosomal protein L39 like)
- S100A7 (S100 calcium binding protein A7)
- UCHL1 (ubiquitin C-terminal hydrolase L1)

Down-regulated or lower (127):
- ADAMTS5 (ADAM metallopeptidase with thrombospondin type 1 motif 5)
- ADM (adrenomedullin)
- ADNP (activity dependent neuroprotector homeobox)
- ADO (2-aminoethanethiol dioxygenase)
- ADRB2 (adrenoceptor beta 2)
- ARID4B (AT-rich interaction domain 4B)
- ARID5B (AT-rich interaction domain 5B)
- ATF3 (activating transcription factor 3)
- AZGP1 (alpha-2-glycoprotein 1, zinc-binding)
- BAMBI (BMP and activin membrane bound inhibitor)
- BHLHE40 (basic helix-loop-helix family member e40)
- BTG1 (BTG anti-proliferation factor 1)
- BTG2 (BTG anti-proliferation factor 2)
- C1orf116 (chromosome 1 open reading frame 116)
- CBR3 (carbonyl reductase 3)
- CCNE2 (cyclin E2)
- CCNF (cyclin F)
- CD24 (CD24 molecule)
- CDC25A (cell division cycle 25A)
- CDCA4 (cell division cycle associated 4)
- CDKN1B (cyclin dependent kinase inhibitor 1B)
- CEBPA (CCAAT enhancer binding protein alpha)
- CEBPB (CCAAT enhancer binding protein beta)
- CEBPD (CCAAT enhancer binding protein delta)
- CEBPG (CCAAT enhancer binding protein gamma)
- CHAC1 (ChaC glutathione specific gamma-glutamylcyclotransferase 1)
- CLP1 (cleavage factor polyribonucleotide kinase subunit 1)
- CRKL (CRK like proto-oncogene, adaptor protein)
- CXCL10 (C-X-C motif chemokine ligand 10)
- CXCL13 (C-X-C motif chemokine ligand 13)
- CYP1B1 (cytochrome P450 family 1 subfamily B member 1)
- CYP4B1 (cytochrome P450 family 4 subfamily B member 1)
- DDIT4 (DNA damage inducible transcript 4)
- DDX28 (DEAD-box helicase 28)
- DEPP1 (DEPP autophagy regulator 1)
- DNAJB1 (DnaJ heat shock protein family (Hsp40) member B1)
- DPT (dermatopontin)
- DUSP1 (dual specificity phosphatase 1)
- DUSP5 (dual specificity phosphatase 5)
- EGR2 (early growth response 2)
- EIF5 (eukaryotic translation initiation factor 5)
- EPB41L3 (erythrocyte membrane protein band 4.1 like 3)
- ETS2 (ETS proto-oncogene 2, transcription factor)
- F5 (coagulation factor V)
- FBXL12 (F-box and leucine rich repeat protein 12)
- FZD5 (frizzled class receptor 5)
- GADD45A (growth arrest and DNA damage inducible alpha)
- GADD45B (growth arrest and DNA damage inducible beta)
- GATA2 (GATA binding protein 2)
- GDF15 (growth differentiation factor 15)
- GSPT2 (G1 to S phase transition 2)
- HERPUD1 (homocysteine inducible ER protein with ubiquitin like domain 1)
- HES1 (hes family bHLH transcription factor 1)
- HILPDA (hypoxia inducible lipid droplet associated)
- HMOX1 (heme oxygenase 1)
- HNMT (histamine N-methyltransferase)
- HSPA6 (heat shock protein family A (Hsp70) member 6)
- ID1 (inhibitor of DNA binding 1)
- ID2 (inhibitor of DNA binding 2)
- IER2 (immediate early response 2)
- IER5 (immediate early response 5)
- IFRD1 (interferon related developmental regulator 1)
- IGFBP7 (insulin like growth factor binding protein 7)
- IRS2 (insulin receptor substrate 2)
- KLF10 (KLF transcription factor 10)
- KLF4 (KLF transcription factor 4)
- KLF5 (KLF transcription factor 5)
- LOC388796
- LRIF1 (ligand dependent nuclear receptor interacting factor 1)
- MAD2L1BP (MAD2L1 binding protein)
- MAFB (MAF bZIP transcription factor B)
- MAT2A (methionine adenosyltransferase 2A)
- MCL1 (MCL1 apoptosis regulator, BCL2 family member)
- MED17 (mediator complex subunit 17)
- MYC (MYC proto-oncogene, bHLH transcription factor)
- NCK1 (NCK adaptor protein 1)
- NET1 (neuroepithelial cell transforming 1)
- NFIL3 (nuclear factor, interleukin 3 regulated)
- NFKBIA (NFKB inhibitor alpha)
- NKX3-1 (NK3 homeobox 1)
- NRBF2 (nuclear receptor binding factor 2)
- PELO (pelota mRNA surveillance and ribosome rescue factor)
- PLAGL2 (PLAG1 like zinc finger 2)
- PLPP3 (phospholipid phosphatase 3)
- PMAIP1 (phorbol-12-myristate-13-acetate-induced protein 1)
- PROM1 (prominin 1)
- PTGER4 (prostaglandin E receptor 4)
- RBM15 (RNA binding motif protein 15)
- RBM7 (RNA binding motif protein 7)
- RIPOR2 (RHO family interacting cell polarization regulator 2)
- RPP38 (ribonuclease P/MRP subunit p38)
- RYBP (RING1 and YY1 binding protein)
- SASH1 (SAM and SH3 domain containing 1)
- SESN1 (sestrin 1)
- SGK1 (serum/glucocorticoid regulated kinase 1)
- SIRT1 (sirtuin 1)
- SLC20A1 (solute carrier family 20 member 1)
- SLC3A2 (solute carrier family 3 member 2)
- SNAI2 (snail family transcriptional repressor 2)
- SOX4 (SRY-box transcription factor 4)
- SOX9 (SRY-box transcription factor 9)
- SPOCK1 (SPARC (osteonectin), cwcv and kazal like domains proteoglycan 1)
- SPP1 (secreted phosphoprotein 1)
- SRC (SRC proto-oncogene, non-receptor tyrosine kinase)
- TBX3 (T-box transcription factor 3)
- TCF7L2 (transcription factor 7 like 2)
- TES (testin LIM domain protein)
- TFAP2A (transcription factor AP-2 alpha)
- TFAP2C (transcription factor AP-2 gamma)
- TGFBR3 (transforming growth factor beta receptor 3)
- TGIF1 (TGFB induced factor homeobox 1)
- TIPARP (TCDD inducible poly(ADP-ribose) polymerase)
- TRIM36 (tripartite motif containing 36)
- TSC22D1 (TSC22 domain family member 1)
- TSC22D3 (TSC22 domain family member 3)
- VEGFA (vascular endothelial growth factor A)
- WEE1 (WEE1 G2 checkpoint kinase)
- XBP1 (X-box binding protein 1)
- ZBTB16 (zinc finger and BTB domain containing 16)
- ZBTB18 (zinc finger and BTB domain containing 18)
- ZFP36L1 (ZFP36 like 1 zinc finger CCCH-type)
- ZFP36L2 (ZFP36 like 2 zinc finger CCCH-type)
- ZNF217 (zinc finger protein 217)
- ZNF274 (zinc finger protein 274)
- ZNF432 (zinc finger protein 432)
- ZNF443 (zinc finger protein 443)
- ZNF586 (zinc finger protein 586)

Gene set: LJP006 LNCAP 3H-alvocidib-0.12
